Organism: Homo sapiens
Source: Harmonizome dataset CMAP Signatures of Differentially Expressed Genes for Small Molecules
Set type: small molecule perturbation
Association: gene-small molecule associations by differential expression of gene following small molecule perturbation
Measurement: gene expression by microarray

Increased expression (99):
- ACAN (aggrecan)
- ACOX3 (acyl-CoA oxidase 3, pristanoyl)
- AHI1 (Abelson helper integration site 1)
- AK1 (adenylate kinase 1)
- ANKRD12 (ankyrin repeat domain 12)
- APP (amyloid beta precursor protein)
- ARHGEF4 (Rho guanine nucleotide exchange factor 4)
- ASAP3 (ArfGAP with SH3 domain, ankyrin repeat and PH domain 3)
- ASMTL (acetylserotonin O-methyltransferase like)
- BAZ1B (bromodomain adjacent to zinc finger domain 1B)
- BCHE (butyrylcholinesterase)
- BCKDHB (branched chain keto acid dehydrogenase E1 subunit beta)
- C1orf21 (chromosome 1 open reading frame 21)
- CEP164 (centrosomal protein 164)
- CSF1R (colony stimulating factor 1 receptor)
- CYLC1 (cylicin 1)
- DCTN1 (dynactin subunit 1)
- DHODH (dihydroorotate dehydrogenase (quinone))
- DLG3 (discs large MAGUK scaffold protein 3)
- DTX3 (deltex E3 ubiquitin ligase 3)
- EPHA4 (EPH receptor A4)
- ETV5 (ETS variant transcription factor 5)
- FGF5 (fibroblast growth factor 5)
- FGFR4 (fibroblast growth factor receptor 4)
- GAL3ST4 (galactose-3-O-sulfotransferase 4)
- GALNT12 (polypeptide N-acetylgalactosaminyltransferase 12)
- GNG3 (G protein subunit gamma 3)
- GOLGA2 (golgin A2)
- HNMT (histamine N-methyltransferase)
- HOOK1 (hook microtubule tethering protein 1)
- IFI6 (interferon alpha inducible protein 6)
- INPP4A (inositol polyphosphate-4-phosphatase type I A)
- INSIG1 (insulin induced gene 1)
- JUND (JunD proto-oncogene, AP-1 transcription factor subunit)
- KIRREL1 (kirre like nephrin family adhesion molecule 1)
- KRIT1 (KRIT1 ankyrin repeat containing)
- LDB1 (LIM domain binding 1)
- LINC00339 (long independently transcribed non-coding RNA 339)
- LRP6 (LDL receptor related protein 6)
- MACF1 (microtubule actin crosslinking factor 1)
- MANBA (mannosidase beta)
- MAP3K12 (mitogen-activated protein kinase kinase kinase 12)
- MDFI (MyoD family inhibitor)
- MDFIC (MyoD family inhibitor domain containing)
- MMP9 (matrix metallopeptidase 9)
- MTUS1 (microtubule associated scaffold protein 1)
- MUC3A (mucin 3A, cell surface associated)
- NAB1 (NGFI-A binding protein 1)
- NOL12 (nucleolar protein 12)
- NOP14-AS1 (NOP14 antisense RNA 1)
- OAS1 (2'-5'-oligoadenylate synthetase 1)
- PBXIP1 (PBX homeobox interacting protein 1)
- PCBP2 (poly(rC) binding protein 2)
- PCDH11Y (protocadherin 11 Y-linked)
- PCIF1 (phosphorylated CTD interacting factor 1)
- PCSK7 (proprotein convertase subtilisin/kexin type 7)
- PEX26 (peroxisomal biogenesis factor 26)
- PHLDB1 (pleckstrin homology like domain family B member 1)
- PIGC (phosphatidylinositol glycan anchor biosynthesis class C)
- PRKRIP1 (PRKR interacting protein 1)
- PRPF18 (pre-mRNA processing factor 18)
- PTGDR2 (prostaglandin D2 receptor 2)
- PTPN21 (protein tyrosine phosphatase non-receptor type 21)
- PWAR5 (Prader Willi/Angelman region RNA 5)
- RAB27B (RAB27B, member RAS oncogene family)
- RBM19 (RNA binding motif protein 19)
- REST (RE1 silencing transcription factor)
- RGS10 (regulator of G protein signaling 10)
- RGS14 (regulator of G protein signaling 14)
- RHOBTB2 (Rho related BTB domain containing 2)
- S100A11 (S100 calcium binding protein A11)
- S100A3 (S100 calcium binding protein A3)
- SIRT5 (sirtuin 5)
- SLC48A1 (solute carrier family 48 member 1)
- SLC68A1 (solute carrier family 68 member 1)
- SMARCA2 (SWI/SNF related BAF chromatin remodeling complex subunit ATPase 2)
- STAG3 (STAG3 cohesin complex component)
- STK4 (serine/threonine kinase 4)
- STS (steroid sulfatase)
- SYNE1 (spectrin repeat containing nuclear envelope protein 1)
- TAB1 (TGF-beta activated kinase 1 (MAP3K7) binding protein 1)
- TAF5L (TATA-box binding protein associated factor 5 like)
- TAGLN3 (transgelin 3)
- TAP2 (transporter 2, ATP binding cassette subfamily B member)
- TEDC2 (tubulin epsilon and delta complex 2)
- TIMM50 (translocase of inner mitochondrial membrane 50)
- TLE3 (TLE family member 3, transcriptional corepressor)
- TMBIM1 (transmembrane BAX inhibitor motif containing 1)
- TMEM63A (transmembrane protein 63A)
- TNFAIP1 (TNF alpha induced protein 1)
- TRAPPC10 (trafficking protein particle complex subunit 10)
- TRIM14 (tripartite motif containing 14)
- TSPAN1 (tetraspanin 1)
- VEGFB (vascular endothelial growth factor B)
- XRCC3 (X-ray repair cross complementing 3)
- ZBTB22 (zinc finger and BTB domain containing 22)
- ZBTB43 (zinc finger and BTB domain containing 43)
- ZNF444 (zinc finger protein 444)
- ZNF747 (zinc finger protein 747)

Decreased expression (97):
RAB4B TOPORS NDRG4 TNKS2 QSER1 HINFP TSPAN8 HOXB9 BNC1 KRT8P12 MOSPD3 TIPRL CWF19L1 CORO2A KLF3 ZNF180 CABYR LMCD1 HMGB3P1 ATP8B2 CIDEC ZNF141 RNF2 HSPA1L RPRD2
NCS1 SECTM1 THBS3 PPP1R9A ZSCAN26 NR1H3 PLEKHG6 PSKH1 CHST12 BLMH FBXL15 PHACTR4 SERPINB2 LRRC61 SYT17 TMEM121 ABHD4 CCNJL BDH1 PLCB3 TMEM183A CHAC1 TUBA3D RANBP17 NUDT11
MPP3 IRF2BP1 FBXO2 KDM5C OLFML2A ZNF8 INPPL1 IL4R RPUSD2 CACNA2D2 PLAC8 WNT5B FMO4 PLEKHF1 TNFRSF14 HYI CPVL C9orf40 HIRA CYP7B1 TMEM8B SAMD9 TRIM66 TUBB2B CLSPN
POM121 NACA2 WDR43 ABCA11P STAG3L4 PMCH H2AC18 GLDC ERCC5 SHPK EDC4 ACTR8 TXLNG CDIPT CPEB1 LAMC3 MAGEH1 AAAS CEP97 LDAF1 EDN1 BCL2L2

Set: mefexamide-2121
